CPC014 A375 6H-s2001-10.0
Homo sapiens, Enrichr library LINCS L1000 Chem Pert

Set type: genes differentially expressed after treatment with a drug or compound
Resource: https://clue.io/

Up-regulated or higher (53):
CEP76, ADH5, JUN, DYNC1LI2, MOG, STXBP2, ATF4, ZWINT, BIRC2, UBE2C, THAP11, ADAM28, ASRGL1, HNRNPAB, EPOR, CRB1, GMDS, GRID2, AKT1, ADAMTS8, EIF4B, SLC29A1, AKR1B1, DYNC2LI1, STX1A,
AK2, GRN, MAPKBP1, AGRN, RNH1, C2CD5, DNAH3, MNAT1, SMNDC1, HEMK1, RPL31, CBLL1, DNTTIP2, P2RY13, NKAPD1, DRD2, PPP1R14B, AAK1, RFX1, CLN5, NOSIP, CDKN2D, OGT, KDM4A, PKLR,
CPA4, CYP2E1, PSMD10

Down-regulated or lower (26):
ALDH3A2 GPR88 ASAP3 ARHGEF2 ENPP1 EPB41L1 ACRV1 CALCRL ERG28 MBNL1 CTTN BGN SNHG20 AAGAB CASKIN2 ADK TMEM230 CCDC81 CHST3 NMT1 KLK8 UBE3C GINS3 PSMD2 CYLD
PPWD1
